Set: Statin-Induced Core Signature Ipsc-Cms GSE113546 4
Species: Homo sapiens
Database: Enrichr library RNAseq Automatic GEO Signatures Human
Study: GSE113546
Set type: genes differentially expressed between conditions of a GEO RNA-seq study

Up-regulated or higher (250):
MYBPC2, CLIP3, SCN11A, RAB4B, PHEX, DHCR7, BORCS6, ARHGAP21, CACNB1, KLF6, RP1-130H16.18, RAB27B, NSDHL, CYP27B1, TMEM97, EBP, CCDC24, RP4-730K3.3, SSH3, CTD-2521M24.4, UCP2, GCH1, ZFP28, SELENOI, SLC2A6,
ANKRD36C, LSS, DERL3, ENSA, FASN, GLO1, ACACA, NR1I3, FDPS, ACOT4, HINT2, PGF, BLOC1S3, MYO15A, HMGCR, LIPG, SEMA4B, PIK3C2A, ATP6AP1, STARD4, LYNX1, MSMO1, DBI, RP11-111K18.1, MBOAT7,
AK7, PFKFB4, ZNHIT2, ZSCAN1, CLEC18C, AL135787.1, ACSL4, HLA-F, PCYT2, AC093642.5, SREBF2, LPIN1, QPRT, NFAM1, PCDHB3, PHTF1, REC8, PCYOX1L, PLCD1, CPAMD8, TSEN34, FADS1, EPX, HMGCS1, IDI1,
HABP4, MPV17L2, VDR, CDHR1, SNAI3, ZFYVE28, CSNK1G2, CYP51A1, NKPD1, NEK8, DHCR24, BHMT2, ELOVL6, DUSP22, VASH2, ZDHHC9, CTD-2010I16.1, SLC25A1, PCYT1B, LINC03040, LAD1, QPCTL, SLC9A6, RAB6A, HSD17B7,
ELOVL5, CYB5B, PRSS51, IGSF8, RP11-345J4.3, ME1, SLCO4C1, FNDC11, RETREG1, TMEM41B, EPB41L1, AURKAP1, SNCA, CLCN6, EGLN1P1, POMT2, FADS2, CIC, STXBP1, LPAR2, RP3-461F17.3, ISY1-RAB43, HS3ST5, ACSL3, KIF3C,
TIMM10B, ADH6, PRUNE2, CENPBD2P, JUND, MMAB, HCN3, OAZ3, INO80B-WBP1, PPARD, FGFBP3, ZNF584, YIF1A, SLC25A35, RGS5, HES6, SCD, TRAPPC6A, PCSK9, GFOD3P, TMEM191B, NCKAP5, HSD17B12, PGRMC1, PRXL2A,
FDFT1, GNB5, SLC26A6, DPYSL2, ZNF232, ACLY, SC5D, PCDHB14, SQLE, AC004754.3, TUBA1A, TMEM53, MFSD6, TDRKH, CD46, NEU1, PDP2, CENPI, GCK, ACAT2, CTD-2331H12.8, PLA2G3, MAP3K3, PREPL, PCDHB4,
NAMPT, TM7SF2, INSIG1, TMEM170B, NPC1, HTR5BP, RP11-134F2.8, AKAP17BP, C17orf100, ARMH1, IDH1, WBP2, SCAMP3, HDAC6, SH2D5, ABCA10, GTF2IRD1P1, JAKMIP2, CDKN1C, MVD, ERG28, GGT7, SEC22C, MED31, LINC00674,
PIP4P1, FOXK2, CETN2, IARS2P1, RP11-89K11.1, SLC16A13, ACSS2, OPLAH, LYRM2, PIK3IP1, RTN4R, BEND3P3, SENP3-EIF4A1, PGP, TLCD1, HLA-DMA, CAMK4, DNHD1, NUDT16, ANKHD1-EIF4EBP3, LMTK3, PRDX5, RAB5B, ALDOC, SLC29A2,
ENTREP3, DDAH2, PNPLA3, LDLR, EMBP1, PCYOX1, AACS, PTPRM, PBXIP1, LRRC75B, LONRF1, RNF168, NCR3LG1, PANK3, APOC1, FAM117A, PCDHA10, DNAJB9, PPIA, MVK, GS1-393G12.13, PCDHB15, MICA, PKIB, RDH11

Down-regulated or lower (250):
ABCA1, ABCG1, AC004381.6, AC107081.1, ACAT1, ALPP, ANKRD20A4P, ANLN, APBA3, APOBEC3D, ARHGAP11A, ASF1B, ASPM, AURKA, AURKB, BCKDHA, BIRC5, BLM, BORA, BRCA2, BRIP1, BTNL9, BUB1, BUB1B, C21orf58,
CCDC170, CCNA2, CCNB1, CCNF, CD320, CDC20, CDC45, CDCA2, CDCA3, CDCA5, CDCA8, CDK1, CENPA, CENPE, CENPF, CENPH, CENPK, CENPM, CENPS, CEP152, CEP55, CHAF1A, CHCHD5, CIP2A, CIT,
CKAP2L, CKS1B, CKS2, CLSPN, COX4I1, COX5B, CTSB, CYBA, CYCSP10, DEPDC1, DHFR, DLGAP5, DNA2, DSN1, DTL, E2F7, EIF3K, ELAC1, EMG1, ESCO2, ESPL1, ETFB, ETFDH, EXOSC5, FANCD2,
FANCG, FANCI, FBXO5, FOXM1, GAS2L3, GRB7, GTSE1, H1-3, H1-5, H2AC11, H2AC12, H2AC13, H2AC14, H2AC17, H2AC18, H2AC21, H2AC4, H2AC7, H2AX, H2BC10, H2BC11, H2BC12, H2BC12L, H2BC13, H2BC15,
H2BC17, H2BC18, H2BC27P, H2BC4, H2BC5, H2BC7, H2BC8, H2BC9, H3C10, H3C12, H3C13, H3C14, H3C15, H3C2, H3C4, H3C6, H3C7, H3C8, H4C1, H4C11, H4C14, H4C2, H4C4, HDHD5, HJURP,
HMGB2, IGFLR1, IL18, INCENP, IQGAP3, KCNH6, KIF11, KIF14, KIF15, KIF18A, KIF18B, KIF20A, KIF20B, KIF23, KIF24, KIF2C, KIF4A, KIFC1, KNL1, KNSTRN, KPNA2, LETMD1, LPCAT3, MAD2L1, MCM10,
MCM3, MCM4, MCM6, MCOLN2, MELK, METTL1, MKI67, MND1, MRPL45, MTBP, MTCO1P40, MTHFD1, MTND5P15, MXD3, MYBL1, MYLIP, NCAPG, NCAPG2, NCAPH, NDC1, NDC80, NDE1, NEIL3, NEK2, NUF2,
NUSAP1, OR6L2P, PBK, PCLAF, PCNA, PHF19, PIF1, PIMREG, PLK1, POC1A, POLE2, POLQ, PRC1, PRR11, PRR34, PTGES2, PTTG1, RACGAP1, RAD17P2, RAD51, RAD51AP1, RFC3, RHNO1, RNASEH2A, RNF145,
RP1-34B20.21, RP11-176H8.1, RP11-29H23.5, RP11-390G14.1, RP11-424C20.2, RP11-478C6.2, RP11-505K9.4, RP11-574F21.3, RP11-641D5.1, RP11-977G19.10, RPL7P49, RRAGB, RRM1, RUMY1, SACK1D, SAPCD2, SAXO5, SDC1, SGO1, SKA1, SKA3, SLC25A20, SMC4, SPAG5, SPC24,
SPC25, SREBF1, STAG3L2, STIL, STMN1, TACC3, TIMELESS, TMEM135, TNS4, TOP2A, TPI1P2, TPX2, TRIP13, TROAP, TTK, TUBB, TUBB4B, TYMS, UBE2C, UCP3, WDHD1, WDR62, WDR76, XRCC2, ZWINT
